Organism: Homo sapiens
Source: Harmonizome dataset Tahoe Therapeutics Tahoe 100M Perturbation Atlas
Set type: drug perturbation
Association: gene-drug perturbation associations by differential expression of gene following drug perturbation
Measurement: gene expression by RNA-seq

Increased expression (100):
- VCL (vinculin)
- APLP2 (amyloid beta precursor like protein 2)
- PRRC2C (proline rich coiled-coil 2C)
- UBC (ubiquitin C)
- GOLGA4 (golgin A4)
- KMT2E (lysine methyltransferase 2E (inactive))
- SLC2A1 (solute carrier family 2 member 1)
- POLR2A (RNA polymerase II subunit A)
- LOXL2 (lysyl oxidase like 2)
- COPA (coat protein complex I subunit alpha)
- OSMR (oncostatin M receptor)
- EXT1 (exostosin glycosyltransferase 1)
- PDLIM5 (PDZ and LIM domain 5)
- RASAL2 (RAS protein activator like 2)
- ERRFI1 (ERBB receptor feedback inhibitor 1)
- TBC1D8 (TBC1 domain family member 8)
- DOCK5 (dedicator of cytokinesis 5)
- SDC4 (syndecan 4)
- DENND5B (DENN domain containing 5B)
- SFTPA2 (surfactant protein A2)
- WDR26 (WD repeat domain 26)
- SEC31A (SEC31 homolog A, COPII component)
- FAM3C (FAM3 metabolism regulating signaling molecule C)
- SUCO (SUN domain containing ossification factor)
- ACBD3 (acyl-CoA binding domain containing 3)
- ZSWIM6 (zinc finger SWIM-type containing 6)
- EIF3A (eukaryotic translation initiation factor 3 subunit A)
- GAPDH (glyceraldehyde-3-phosphate dehydrogenase)
- CDH11 (cadherin 11)
- PELI1 (pellino E3 ubiquitin protein ligase 1)
- MAPKAPK2 (MAPK activated protein kinase 2)
- CTNND1 (catenin delta 1)
- WWTR1 (WW domain containing transcription regulator 1)
- OGA (O-GlcNAcase)
- ELF2 (E74 like ETS transcription factor 2)
- TXNIP (thioredoxin interacting protein)
- ZCCHC7 (zinc finger CCHC-type containing 7)
- VEGFA (vascular endothelial growth factor A)
- ETNK1 (ethanolamine kinase 1)
- BRD2 (bromodomain containing 2)
- GOLT1B (golgi transport 1B)
- MYH9 (myosin heavy chain 9)
- CRIM1 (cysteine rich transmembrane BMP regulator 1)
- ERN1 (endoplasmic reticulum to nucleus signaling 1)
- NPC1 (NPC intracellular cholesterol transporter 1)
- RAI14 (retinoic acid induced 14)
- ATP2B4 (ATPase plasma membrane Ca2+ transporting 4)
- TMEM165 (transmembrane protein 165)
- ITGA2 (integrin subunit alpha 2)
- LCOR (ligand dependent nuclear receptor corepressor)
- ADIPOR2 (adiponectin receptor 2)
- BASP1 (brain abundant membrane attached signal protein 1)
- USP53 (ubiquitin specific peptidase 53)
- UBE2H (ubiquitin conjugating enzyme E2 H)
- MAPK8 (mitogen-activated protein kinase 8)
- ENO2 (enolase 2)
- IL6ST (interleukin 6 cytokine family signal transducer)
- THOC2 (THO complex subunit 2)
- PSME4 (proteasome activator subunit 4)
- JMJD1C (jumonji domain containing 1C)
- SHB (SH2 domain containing adaptor protein B)
- P4HB (prolyl 4-hydroxylase subunit beta)
- COG5 (component of oligomeric golgi complex 5)
- B4GALT5 (beta-1,4-galactosyltransferase 5)
- PRPF3 (pre-mRNA processing factor 3)
- KDM2A (lysine demethylase 2A)
- SMURF1 (SMAD specific E3 ubiquitin protein ligase 1)
- NRIP1 (nuclear receptor interacting protein 1)
- AP3B1 (adaptor related protein complex 3 subunit beta 1)
- ABL2 (ABL proto-oncogene 2, non-receptor tyrosine kinase)
- TNS3 (tensin 3)
- NPM1 (nucleophosmin 1)
- RAB31 (RAB31, member RAS oncogene family)
- PFKFB3 (6-phosphofructo-2-kinase/fructose-2,6-biphosphatase 3)
- DNAJC1 (DnaJ heat shock protein family (Hsp40) member C1)
- TGM2 (transglutaminase 2)
- GPC6 (glypican 6)
- WDR43 (WD repeat domain 43)
- HYCC1 (hyccin PI4KA lipid kinase complex subunit 1)
- ARHGAP5 (Rho GTPase activating protein 5)
- AEBP2 (AE binding protein 2)
- RAB5A (RAB5A, member RAS oncogene family)
- RB1CC1 (RB1 inducible coiled-coil 1)
- ZBTB35 (zinc finger and BTB domain containing 35)
- ARHGAP35 (Rho GTPase activating protein 35)
- SIPA1L1 (signal induced proliferation associated 1 like 1)
- PPFIBP1 (PPFIB scaffold protein 1)
- PAN3 (poly(A) specific ribonuclease subunit PAN3)
- CLIP2 (CAP-Gly domain containing linker protein 2)
- DUSP6 (dual specificity phosphatase 6)
- GPCPD1 (glycerophosphocholine phosphodiesterase 1)
- CCNYL1 (cyclin Y like 1)
- CUL3 (cullin 3)
- ARIH1 (ariadne RBR E3 ubiquitin protein ligase 1)
- DAAM1 (dishevelled associated activator of morphogenesis 1)
- SENP5 (SUMO specific peptidase 5)
- TGFB2 (transforming growth factor beta 2)
- TTC3 (tetratricopeptide repeat domain 3)
- RIC1 (RIC1 partner of RAB6A GEF complex)
- NLK (nemo like kinase)

Decreased expression (100):
PTGS2, CXCL8, CYP1B1, ASPH, HSPA5, NRG1, HSP90B1, NAMPT, FN1, HSP90AA1, PTMA, TPT1, ERO1A, HNRNPA2B1, RPL35A, ZNF292, YWHAZ, RPL12, CANX, SQSTM1, PTK2, FNDC3B, ZFP36L1, RPS6, CENPF,
TMSB10, RPS8, RPL34, IFI27, DCBLD2, PDE4D, IER3, HMGA2, LPP, FTL, ZMYND8, NUCKS1, KPNB1, FOXP1, ZMYM2, CALM2, RAB3GAP1, PABPC1, RPL23, IMMP2L, LRRFIP1, HMGA1, TXNRD1, MKI67, HLA-B,
ACTR2, CXCL1, RPLP1, PSMD14, ZC3HAV1, TMSB4X, ASPM, LDHA, MORF4L2, FAM13A, SKAP2, TPI1, IGFBP3, RPL31, GPRC5A, ITGA1, SOD2, VIM, SGO2, BIRC3, PRKDC, NR4A2, POTEF, MARCKS, AHNAK,
ARPC2, B2M, OLA1, DDX5, STC1, HSPD1, RPL26, CNOT2, PHLDA1, PARP4, RAD51B, ETV1, TEAD1, PPP1CB, TAF15, ANXA5, ATF3, MEF2A, KCMF1, MARCHF6, HILPDA, TOP2A, HMGB1, CD109, MAP4K4

Set: Fulvestrant_SW 900
Fulvestrant perturbation in SW 900 cell line (Tahoe Therapeutics)
